Organism: Homo sapiens
Source: Enrichr library LINCS L1000 Chem Pert
Set type: genes differentially expressed after treatment with a drug or compound
Resource: https://clue.io/

Up-regulated or higher (84):
ACKR4, ACOX1, ADGRV1, AIRIM, ALAS1, ANGEL2, ANKRA2, ANKRD36BP2, APBA1, APBB2, APOE, ARIH1, ARL4C, ARL6IP4, ASMTL, ATP6V1D, ATXN2L, BAIAP2, BAX, BMP10, BPESC1, C14orf93, C1orf35, CAP2, CCKBR,
CCL18, CCNA1, CCNA2, CDKN2A, CEP72, CHCHD7, CLDN15, CLEC16A, CNOT4, COL18A1, CPN2, CPNE3, CTBP2, CYP51A1, DAPK1, DMWD, DSG2, EDNRA, EGF, EPOR, GHR, GNAI2, GNAQ, GOLGA1, GPX1,
GRK6, H2AX, HERC6, HNRNPDL, HSPA1L, IFNGR1, ITFG1, JAK3, KIF25, MCOLN1, MELK, MLLT11, NOLC1, NSG2, P4HTM, PAGR1, POGLUT2, POU5F1P4, PRCP, RETREG2, SLC14A2, TACC2, TAF1D, TCP11L1, TDRD3,
TEDC2, TGFB2, XRCC4, ZKSCAN5, ZNF512B, ZNF821, ZNF83, ZNF862, ZNF91

Down-regulated or lower (108):
- ACSBG1 (acyl-CoA synthetase bubblegum family member 1)
- ADAM12 (ADAM metallopeptidase domain 12)
- ADGRE5 (adhesion G protein-coupled receptor E5)
- ADM (adrenomedullin)
- AGL (amylo-alpha-1,6-glucosidase and 4-alpha-glucanotransferase)
- AHSP (alpha hemoglobin stabilizing protein)
- AMACR (alpha-methylacyl-CoA racemase)
- AMIGO2 (adhesion molecule with Ig like domain 2)
- API5 (apoptosis inhibitor 5)
- AQP1 (aquaporin 1 (Colton blood group))
- ARHGAP25 (Rho GTPase activating protein 25)
- ARID3B (AT-rich interaction domain 3B)
- ARL3 (ARF like GTPase 3)
- ASMT (acetylserotonin O-methyltransferase)
- ASPN (asporin)
- ATP5MG (ATP synthase membrane subunit g)
- ATP5PO (ATP synthase peripheral stalk subunit OSCP)
- ATXN7L1 (ataxin 7 like 1)
- B3GALT1 (beta-1,3-galactosyltransferase 1)
- BAHCC1 (BAH domain and coiled-coil containing 1)
- BCR (BCR activator of RhoGEF and GTPase)
- BHLHE40 (basic helix-loop-helix family member e40)
- BICD2 (BICD cargo adaptor 2)
- BNC2 (basonuclin zinc finger protein 2)
- BRD3OS (BRD3 opposite strand)
- BTBD3 (BTB domain containing 3)
- C11ORF48
- CAD (carbamoyl-phosphate synthetase 2, aspartate transcarbamylase, and dihydroorotase)
- CALY (calcyon neuron specific vesicular protein)
- CAPZB (capping actin protein of muscle Z-line subunit beta)
- CCDC33 (coiled-coil domain containing 33)
- CCDC81 (coiled-coil domain containing 81)
- CCDC88A (coiled-coil and HOOK domain protein 88A)
- CCHCR1 (coiled-coil alpha-helical rod protein 1)
- CCNP (cyclin P)
- CD81 (CD81 molecule)
- CDC14A (cell division cycle 14A)
- CDH4 (cadherin 4)
- CDK5RAP3 (CDK5 regulatory subunit associated protein 3)
- CDKN1C (cyclin dependent kinase inhibitor 1C)
- CHPF2 (chondroitin polymerizing factor 2)
- CLEC7A (C-type lectin domain containing 7A)
- CLN3 (CLN3 lysosomal/endosomal transmembrane protein, battenin)
- CMAS (cytidine monophosphate N-acetylneuraminic acid synthetase)
- CNOT6 (CCR4-NOT transcription complex subunit 6)
- COIL (coilin)
- CRB1 (crumbs cell polarity complex component 1)
- CREBBP (CREB binding lysine acetyltransferase)
- CREBZF (CREB/ATF bZIP transcription factor)
- CRIPT (CXXC repeat containing interactor of PDZ3 domain)
- CTDP1 (CTD phosphatase 1)
- CTNS (cystinosin, lysosomal cystine transporter)
- CTRB2 (chymotrypsinogen B2)
- DAXX (death domain associated protein)
- DCAF6 (DDB1 and CUL4 associated factor 6)
- DDT (D-dopachrome tautomerase)
- DMAC2L (distal membrane arm assembly component 2 like)
- DMP1 (dentin matrix acidic phosphoprotein 1)
- DNAH17 (dynein axonemal heavy chain 17)
- DOCK6 (dedicator of cytokinesis 6)
- DSN1 (DSN1 component of MIS12 kinetochore complex)
- DTX3 (deltex E3 ubiquitin ligase 3)
- DUSP4 (dual specificity phosphatase 4)
- EAF2 (ELL associated factor 2)
- EPHA3 (EPH receptor A3)
- ERAP1 (endoplasmic reticulum aminopeptidase 1)
- ERGIC3 (ERGIC and golgi 3)
- ERLIN1 (ER lipid raft associated 1)
- FDFT1 (farnesyl-diphosphate farnesyltransferase 1)
- GAPDH (glyceraldehyde-3-phosphate dehydrogenase)
- GHITM (growth hormone inducible transmembrane protein)
- GNG11 (G protein subunit gamma 11)
- GNPDA1 (glucosamine-6-phosphate deaminase 1)
- H1-6 (H1.6 linker histone, cluster member)
- IFNA14 (interferon alpha 14)
- IFNA2 (interferon alpha 2)
- ITCH (itchy E3 ubiquitin protein ligase)
- JMJD6 (jumonji domain containing 6, arginine demethylase and lysine hydroxylase)
- KCNK15 (potassium two pore domain channel subfamily K member 15)
- KDELR2 (KDEL endoplasmic reticulum protein retention receptor 2)
- KNG1 (kininogen 1)
- LDB3 (LIM domain binding 3)
- LPGAT1 (lysophosphatidylglycerol acyltransferase 1)
- MOG (myelin oligodendrocyte glycoprotein)
- MPP3 (MAGUK p55 scaffold protein 3)
- MST1R (macrophage stimulating 1 receptor)
- MTCL1 (microtubule crosslinking factor 1)
- MVB12B (multivesicular body subunit 12B)
- MYO1F (myosin IF)
- NAV2 (neuron navigator 2)
- NOSIP (nitric oxide synthase interacting protein)
- NRP2 (neuropilin 2)
- NUSAP1 (nucleolar and spindle associated protein 1)
- PIN1 (peptidylprolyl cis/trans isomerase, NIMA-interacting 1)
- PPP1R12B (protein phosphatase 1 regulatory subunit 12B)
- PPP1R13L (protein phosphatase 1 regulatory subunit 13 like)
- PRDX6 (peroxiredoxin 6)
- PREPL (prolyl endopeptidase like)
- RAB3GAP1 (RAB3 GTPase activating protein catalytic subunit 1)
- RAC2 (Rac family small GTPase 2)
- RFX5 (regulatory factor X5)
- RGS10 (regulator of G protein signaling 10)
- SH3BP5 (SH3 domain binding protein 5)
- SOX11 (SRY-box transcription factor 11)
- SQSTM1 (sequestosome 1)
- TM4SF1 (transmembrane 4 L six family member 1)
- USP14 (ubiquitin specific peptidase 14)
- XBP1 (X-box binding protein 1)

Gene set: CPC006 NCIH2073 6H-trichostatin a-10.0
